Organism: Homo sapiens
Source: Enrichr library LINCS L1000 Chem Pert
Set type: genes differentially expressed after treatment with a drug or compound
Resource: https://clue.io/

Up-regulated or higher (89):
GART, ANGPT2, LOC100505650, ZNF83, FAM53B, CFH, XK, CCDC144A, LMAN1, DPM2, PSG1, APBB2, IPPK, MAPKAPK2, KLHL27, DPY19L2P2, WSB1, EHD1, PSMB10, PRKCI, COL4A3, EMC8, IGF1R, ALG8, ASRGL1,
GAPDH, ATP6V0A1, AQP7, KCTD7, CDC20, ITGA4, MPP3, MLN, AGO2, CDC42EP4, MVB12B, DICER1, FSHB, ADCYAP1, IGHM, IL1R2, IL20RA, ITGB4, RECK, ESR1, PPP2R5B, COX5A, CAPRIN1, INO80B, LLPH,
PLS1, DEFB1, ADH5, ABR, ALG12, NOTCH1, NUS1P3, AAGAB, KAT8, BCKDHB, AGL, ATP6V1C1, PKP3, CARMIL1, DKFZP434A062, IMPG1, CCDC15, PLA2G2E, ALPG, ABCC5, BTD, HTR3A, OSBPL7, FGFR4, GHR,
H2BC21, ITGA7, BICD2, KRT31, CDC14B, TCP11L1, COMMD8, ZNF10, ARID4B, FSD1, COLGALT2, BRD3OS, DRAM1, MTCL1

Down-regulated or lower (52):
ADAMTS8, ALX3, ARHGAP25, ARID3B, ASAP2, ASGR2, ATF6, ATRN, ATXN7L1, AVEN, B3GALT2, B3GNT1, BIRC5, CAMK1G, CASC3, CASP10, CDK10, CPNE6, CPOX, GOLGB1, HLA-DMA, HNRNPDL, IFNA2, LPGAT1, LYN,
NIPSNAP2, NMT1, POLR1HASP, QTGAL, SLC38A7, TLE1, TNFRSF4, URI1, VIPAS39, ZNF783, ZNF787, ZNF79, ZNF839, ZNF84, ZNF93, ZNHIT1, ZNHIT2, ZNHIT3, ZNHIT6, ZNRF4, ZP2, ZPBP, ZRSR2, ZSCAN12, ZSCAN16,
ZYX, ZZEF1

Gene set: CPC019 MCF7 6H-BRD-K74486276-10.0
